Organism: Homo sapiens
Source: Harmonizome dataset NIBR DRUG-seq U2OS MoA Box Gene Expression Profiles
Set type: drug perturbation
Association: gene-drug perturbation associations by differential expression of gene following drug perturbation
Measurement: gene expression by RNA-seq

Increased expression (19):
MYL2 KISS1 CRYAB TNNI3 KRT81 NT5C KRT18 LSM7 FES CSNK2B RPL23 RHOC RHOG HDAC5 APRT GUK1 GPS2 CLTB C1orf198

Decreased expression (12):
HNRNPA2B1, YEATS2, DHRS2, SMG1, CBR1, LDHD, HNRNPDL, TJAP1, CISD2, GATB, DNAJC5, NME1-NME2

Gene list: AE-51-ZO26_0.1uM
Dose=0.1uM, PF-06446846, pcsk9 translation inhbitor targeting RPL17, PCSK9 (Novartis, 86271238)
Link: https://pubchem.ncbi.nlm.nih.gov/compound/86271238
